Gene list: sirolimus-7001
Species: Homo sapiens
Database: Harmonizome dataset CMAP Signatures of Differentially Expressed Genes for Small Molecules
Set type: small molecule perturbation
Association: gene-small molecule associations by differential expression of gene following small molecule perturbation
Measurement: gene expression by microarray

Increased expression (99):
- TOR4A (torsin family 4 member A)
- SYNJ2 (synaptojanin 2)
- PTP4A3 (protein tyrosine phosphatase 4A3)
- KLHL24 (kelch like family member 24)
- PRKX (protein kinase cAMP-dependent X-linked catalytic subunit)
- MRM1 (mitochondrial rRNA methyltransferase 1)
- PATJ (PATJ crumbs cell polarity complex component)
- JRK (Jrk helix-turn-helix protein)
- PAQR6 (progestin and adipoQ receptor family member 6)
- RPS6KA5 (ribosomal protein S6 kinase A5)
- GABRR2 (gamma-aminobutyric acid type A receptor subunit rho2)
- SIK1 (salt inducible kinase 1)
- SPTLC2 (serine palmitoyltransferase long chain base subunit 2)
- RNF39 (ring finger protein 39)
- SIDT2 (SID1 transmembrane family member 2)
- FBRS (fibrosin)
- CCDC28A (coiled-coil domain containing 28A)
- OLFM1 (olfactomedin 1)
- BTD (biotinidase)
- LEPR (leptin receptor)
- NEURL1 (neuralized E3 ubiquitin protein ligase 1)
- ZBTB48 (zinc finger and BTB domain containing 48)
- TNRC6B (trinucleotide repeat containing adaptor 6B)
- COL9A2 (collagen type IX alpha 2 chain)
- ZMYM6 (zinc finger MYM-type containing 6)
- KRAS (KRas proto-oncogene, GTPase)
- DBN1 (drebrin 1)
- MB (myoglobin)
- ZNF446 (zinc finger protein 446)
- KIF13B (kinesin family member 13B)
- DNMT3A (DNA methyltransferase 3 alpha)
- ALMS1 (ALMS1 centrosome and basal body associated protein)
- SSH1 (slingshot protein phosphatase 1)
- ZNF74 (zinc finger protein 74)
- PRUNE2 (prune homolog 2 with BCH domain)
- LOC647070
- PDE4DIP (phosphodiesterase 4D interacting protein)
- ZFP36L2 (ZFP36 like 2 zinc finger CCCH-type)
- MYL6 (myosin light chain 6)
- IQSEC2 (IQ motif and Sec7 domain ArfGEF 2)
- ALDH3B1 (aldehyde dehydrogenase 3 family member B1)
- RAB11FIP3 (RAB11 family interacting protein 3)
- SIVA1 (SIVA1 apoptosis inducing factor)
- ZNF571 (zinc finger protein 571)
- TMUB2 (transmembrane and ubiquitin like domain containing 2)
- RTN2 (reticulon 2)
- BLNK (B cell linker)
- PBXIP1 (PBX homeobox interacting protein 1)
- COQ8A (coenzyme Q8A)
- SFI1 (SFI1 centrin binding protein)
- JAG1 (jagged canonical Notch ligand 1)
- MARF1 (meiosis regulator and mRNA stability factor 1)
- CCNG2 (cyclin G2)
- DESI2 (desumoylating isopeptidase 2)
- CTH (cystathionine gamma-lyase)
- EZH1 (enhancer of zeste 1 polycomb repressive complex 2 subunit)
- MAP2K5 (mitogen-activated protein kinase kinase 5)
- TTLL3 (tubulin tyrosine ligase like 3)
- DNAAF1 (dynein axonemal assembly factor 1)
- DMPK (DM1 protein kinase)
- PLSCR1 (phospholipid scramblase 1)
- IFT38 (intraflagellar transport 38)
- CSNK1E (casein kinase 1 epsilon)
- BNIP3L (BCL2 interacting protein 3 like)
- TXNIP (thioredoxin interacting protein)
- HNRNPH1 (heterogeneous nuclear ribonucleoprotein H1)
- VAMP2 (vesicle associated membrane protein 2)
- SH3BP2 (SH3 domain binding protein 2)
- ZNF821 (zinc finger protein 821)
- LAMB3 (laminin subunit beta 3)
- MAFF (MAF bZIP transcription factor F)
- GRAMD1C (GRAM domain containing 1C)
- PVT1 (Pvt1 oncogene)
- PARP16 (poly(ADP-ribose) polymerase family member 16)
- AGGF1 (angiogenic factor with G-patch and FHA domains 1)
- MAP3K12 (mitogen-activated protein kinase kinase kinase 12)
- MAPT (microtubule associated protein tau)
- TREX1 (three prime repair exonuclease 1)
- TAP2 (transporter 2, ATP binding cassette subfamily B member)
- BCAS1 (brain enriched myelin associated protein 1)
- GSAP (gamma-secretase activating protein)
- SLC10A2 (solute carrier family 10 member 2)
- TRIM66 (tripartite motif containing 66)
- MYO9B (myosin IXB)
- HEMK1 (HemK methyltransferase 1, mitochondrial release factors N(5)-glutamine)
- CSPP1 (centrosome and spindle pole associated protein 1)
- HFE (homeostatic iron regulator)
- FRZB (frizzled related protein)
- MUC1 (mucin 1, cell surface associated)
- NLRX1 (NLR family member X1)
- SMIM14 (small integral membrane protein 14)
- C14orf93 (chromosome 14 open reading frame 93)
- KCNN1 (potassium calcium-activated channel subfamily N member 1)
- CHST10 (carbohydrate sulfotransferase 10)
- RDH11 (retinol dehydrogenase 11)
- ALS2CL (ALS2 C-terminal like)
- PLPP3 (phospholipid phosphatase 3)
- CNPPD1 (cyclin Pas1/PHO80 domain containing 1)
- NAV2 (neuron navigator 2)

Decreased expression (99):
BAP1, CDK3, IFT70A, CHAC1, JMJD4, KLC2, SLC7A11, LOC100287590, REM1, RIBC2, RNF126P1, ZNF134, PPFIA3, MAP7D1, BCORL1, RAI14, FGD6, SH2D4A, CAPRIN2, POLR3K, DNAJB2, USP20, AGPAT3, PIGL, PARP12,
ZNF280D, RRS1, TGDS, EAF2, UBE2L6, PWP2, BAG4, CYP26A1, ACADSB, EDEM1, NDE1, STK25, MAPK12, FA2H, STBD1, MYO1E, METTL2B, OTUD3, FOSL1, B4GALT2, VEGFC, CLCN2, ASAP1-IT1, LZTR1, SLC68A1,
UTP20, TAF1A, CHEK2, IFRD1, TRMU, H2BC11, SLC27A6, EML4, RBM41, DNAJA1, PLEKHA1, TRAF5, RAB3D, PYGB, ZNF324, ATAD3A, BMP4, TBC1D17, CORO1A, KCTD20, GTF2F2, ITGA5, CBX8, HGSNAT, LRRC8E,
MTERF4, CHST12, INTS9, AXIN1, GALT, RGS17, LOC202181, BCOR, ZNF787, DHX35, ARPC5L, GPX2, CCDC86, SPINK4, CASP3, ATAD2B, DCAF13, PYCR3, PIM2, MSL1, PACS1, GPATCH2L, FKBP5, TRABD
